BRD-K30993697_-666_A375_6.0_h_10.0_um
Homo sapiens, Harmonizome dataset LINCS L1000 CMAP Signatures of Differentially Expressed Genes for Small Molecules

Set type: small molecule perturbation
Association: gene-small molecule associations by differential expression of gene following small molecule perturbation
Measurement: gene expression by L1000 assay

Increased expression (70):
1060P11.3 AKR1C2 ALDH2 ASNS ATF3 BLNK BTG2 CA1 CDKN1A CHI3L1 CLU CPA3 DCN DDIT3 DDIT4 DNAJB1 DNAJB4 DNAJB9 DOK5 DPP4 EPHX1 GAB2 GADD45A GLRX GUSBP11
H2BC12 H2BC12L HERPUD1 HMOX1 HSPA6 HSPH1 ID4 IGKV4-1 IGL IGLL3P IGLV2-23 ISLR JUN JUND KCNJ2 KLF4 MAN1A1 ME1 MEG3 MPO MZB1 NCOA3 NELL2 PAPSS2 PEG3
PMAIP1 PRKAR2B PTGS1 PTPRE RGCC RPS6KA2 SEC31A SLC24A3 SLC2A3 SLC7A11 SPON1 SRGN TSPAN7 TXNIP TXNRD1 UCHL1 UGDH ZC3HAV1 ZFP36 ZNF331

Decreased expression (39):
MOK SMAD3 KANK1 SPRY2 MAGEA12 MX2 PLK1 CENPA SPARC ADARB1 IGF1R LSM6 PDLIM2 KRT7 CCNF ATF1 TIMM9 IGFBP3 PRSS23 ERBB3 COASY TOP2A SRSF1 MET PIN1
CXCL14 PRKCD KRT14 HOXA10 TM4SF1 ELK3 CD59 LGALS1 TIMM13 TNS3 H1-0 NFIB MBP LGALS3BP
